LJP006 MDAMB231 24H-alvocidib-0.12
Homo sapiens, Enrichr library LINCS L1000 Chem Pert

Set type: genes differentially expressed after treatment with a drug or compound
Resource: https://clue.io/

Up-regulated or higher (84):
- BTG2 (BTG anti-proliferation factor 2)
- GNAS (GNAS complex locus)
- ME1 (malic enzyme 1)
- ADH1B (alcohol dehydrogenase 1B (class I), beta polypeptide)
- ITM2C (integral membrane protein 2C)
- TENT5A (terminal nucleotidyltransferase 5A)
- COLEC12 (collectin subfamily member 12)
- ATF3 (activating transcription factor 3)
- RETREG1 (reticulophagy regulator 1)
- MXI1 (MAX interactor 1, dimerization protein)
- SCGB1A1 (secretoglobin family 1A member 1)
- TTC3 (tetratricopeptide repeat domain 3)
- SCD5 (stearoyl-CoA desaturase 5)
- SLPI (secretory leukocyte peptidase inhibitor)
- ID3 (inhibitor of DNA binding 3)
- HLA-DQA1 (major histocompatibility complex, class II, DQ alpha 1)
- H1-2 (H1.2 linker histone, cluster member)
- CREB1 (cAMP responsive element binding protein 1)
- SLC7A8 (solute carrier family 7 member 8)
- ACKR3 (atypical chemokine receptor 3)
- PIK3R3 (phosphoinositide-3-kinase regulatory subunit 3)
- VTCN1 (V-set domain containing T cell activation inhibitor 1)
- MYC (MYC proto-oncogene, bHLH transcription factor)
- HEY1 (hes related family bHLH transcription factor with YRPW motif 1)
- CD48 (CD48 molecule)
- GLIPR1 (GLI pathogenesis related 1)
- SPARCL1 (SPARC like 1)
- CYB5A (cytochrome b5 type A)
- AQP1 (aquaporin 1 (Colton blood group))
- PROS1 (protein S)
- CETN2 (centrin 2)
- CFD (complement factor D)
- CD84 (CD84 molecule)
- COL5A2 (collagen type V alpha 2 chain)
- SMYD3 (SET and MYND domain containing 3)
- TFPI2 (tissue factor pathway inhibitor 2)
- HLA-DPA1 (major histocompatibility complex, class II, DP alpha 1)
- RGCC (regulator of cell cycle)
- UQCR11 (ubiquinol-cytochrome c reductase, complex III subunit XI)
- POLR2L (RNA polymerase II, I and III subunit L)
- TPD52 (tumor protein D52)
- FZD6 (frizzled class receptor 6)
- RGS5 (regulator of G protein signaling 5)
- IL1R1 (interleukin 1 receptor type 1)
- CADM1 (cell adhesion molecule 1)
- IGFBP2 (insulin like growth factor binding protein 2)
- SSR4 (signal sequence receptor subunit 4)
- GSTM3 (glutathione S-transferase mu 3)
- NR4A1 (nuclear receptor subfamily 4 group A member 1)
- HMGN5 (high mobility group nucleosome binding domain 5)
- CES1 (carboxylesterase 1)
- COL6A1 (collagen type VI alpha 1 chain)
- GUSBP3 (GUSB pseudogene 3)
- GADD45B (growth arrest and DNA damage inducible beta)
- CCL20 (C-C motif chemokine ligand 20)
- ADAMTS1 (ADAM metallopeptidase with thrombospondin type 1 motif 1)
- IGFBP3 (insulin like growth factor binding protein 3)
- CYP2J2 (cytochrome P450 family 2 subfamily J member 2)
- ITM2A (integral membrane protein 2A)
- WNT5A (Wnt family member 5A)
- SUSD4 (sushi domain containing 4)
- PLTP (phospholipid transfer protein)
- MME (membrane metalloendopeptidase)
- AHCY (adenosylhomocysteinase)
- GUK1 (guanylate kinase 1)
- PTGS1 (prostaglandin-endoperoxide synthase 1)
- ITGAV (integrin subunit alpha V)
- TMEM45A (transmembrane protein 45A)
- CAV1 (caveolin 1)
- A2M (alpha-2-macroglobulin)
- TSPAN12 (tetraspanin 12)
- UCHL1 (ubiquitin C-terminal hydrolase L1)
- SFTPC (surfactant protein C)
- HCAR3 (hydroxycarboxylic acid receptor 3)
- ZNF264 (zinc finger protein 264)
- ERBB4 (erb-b2 receptor tyrosine kinase 4)
- NEFL (neurofilament light chain)
- HOXA10 (homeobox A10)
- RBP1 (retinol binding protein 1)
- SDC2 (syndecan 2)
- ACKR1 (atypical chemokine receptor 1 (Duffy blood group))
- PLVAP (plasmalemma vesicle associated protein)
- TYROBP (transmembrane immune signaling adaptor TYROBP)
- MAOA (monoamine oxidase A)

Down-regulated or lower (71):
- TRAM2 (translocation associated membrane protein 2)
- MELK (maternal embryonic leucine zipper kinase)
- NKX3-1 (NK3 homeobox 1)
- TMPO (thymopoietin)
- MACF1 (microtubule actin crosslinking factor 1)
- CDC6 (cell division cycle 6)
- MCM5 (minichromosome maintenance complex component 5)
- ELOVL6 (ELOVL fatty acid elongase 6)
- ADRB2 (adrenoceptor beta 2)
- TRAPPC3 (trafficking protein particle complex subunit 3)
- UBE2S (ubiquitin conjugating enzyme E2 S)
- CEACAM6 (CEA cell adhesion molecule 6)
- MCM7 (minichromosome maintenance complex component 7)
- POLE2 (DNA polymerase epsilon 2, accessory subunit)
- FZD7 (frizzled class receptor 7)
- KCNN4 (potassium calcium-activated channel subfamily N member 4)
- VCAN (versican)
- RNPS1 (RNA binding protein with serine rich domain 1)
- CCNB2 (cyclin B2)
- CCR2 (C-C motif chemokine receptor 2)
- JADE2 (jade family PHD finger 2)
- TCN1 (transcobalamin 1)
- MAPKAPK2 (MAPK activated protein kinase 2)
- FEN1 (flap structure-specific endonuclease 1)
- TFAP2C (transcription factor AP-2 gamma)
- TIMM9 (translocase of inner mitochondrial membrane 9)
- EED (embryonic ectoderm development)
- TLR4 (toll like receptor 4)
- KEAP1 (kelch like ECH associated protein 1)
- USP22 (ubiquitin specific peptidase 22)
- SLC43A3 (solute carrier family 43 member 3)
- DNAJB1 (DnaJ heat shock protein family (Hsp40) member B1)
- EREG (epiregulin)
- AURKA (aurora kinase A)
- NET1 (neuroepithelial cell transforming 1)
- SERPINB9 (serpin family B member 9)
- MCM3 (minichromosome maintenance complex component 3)
- YWHAE (tyrosine 3-monooxygenase/tryptophan 5-monooxygenase activation protein epsilon)
- S100A7 (S100 calcium binding protein A7)
- ZWINT (ZW10 interacting kinetochore protein)
- CCNA2 (cyclin A2)
- UBAP2 (ubiquitin associated protein 2)
- PFKP (phosphofructokinase, platelet)
- ARF6 (ARF GTPase 6)
- CDC25B (cell division cycle 25B)
- PDHX (pyruvate dehydrogenase complex component X)
- MGAT2 (alpha-1,6-mannosyl-glycoprotein 2-beta-N-acetylglucosaminyltransferase)
- SNRNP40 (small nuclear ribonucleoprotein U5 subunit 40)
- WSB1 (WD repeat and SOCS box containing 1)
- LASP1 (LIM and SH3 protein 1)
- EZH2 (enhancer of zeste 2 polycomb repressive complex 2 subunit)
- PRC1 (protein regulator of cytokinesis 1)
- ATP1B1 (ATPase Na+/K+ transporting subunit beta 1)
- EIF5A (eukaryotic translation initiation factor 5A)
- LMNB1 (lamin B1)
- CLTA (clathrin light chain A)
- BLMH (bleomycin hydrolase)
- CEACAM5 (CEA cell adhesion molecule 5)
- LBR (lamin B receptor)
- CDC20 (cell division cycle 20)
- USP1 (ubiquitin specific peptidase 1)
- TXLNA (taxilin alpha)
- HMGB2 (high mobility group box 2)
- CRK (CRK proto-oncogene, adaptor protein)
- CDC25A (cell division cycle 25A)
- PCNA (proliferating cell nuclear antigen)
- SLC16A3 (solute carrier family 16 member 3)
- STX3 (syntaxin 3)
- DTL (denticleless E3 ubiquitin protein ligase adapter)
- PUF60 (poly(U) binding splicing factor 60)
- KAZN (kazrin, periplakin interacting protein)
